Organism: Homo sapiens
Source: Enrichr library Diabetes Perturbations GEO 2022
Set type: genes differentially expressed in disease samples or models against controls
Resource: https://appyters.maayanlab.cloud/#/Gene_Expression_T2D_Signatures

Up-regulated or higher (216):
ADAMTS5, ADTRP, AIF1L, ANLN, ANPEP, ANXA8L1, ARHGDIB, ASF1B, ASPM, AUNIP, AURKB, BANF2, BIRC5, BLM, BUB1, BUB1B, BUB1B-PAK6, C1QL4, CACNG5, CBLN2, CCDC15, CCL2, CCNA2, CCNB1, CCNB2,
CCNE2, CDC20, CDC25C, CDC45, CDC6, CDCA2, CDCA3, CDCA5, CDCA7, CDCA8, CDH23, CDH8, CDK1, CENPA, CENPE, CENPF, CENPI, CENPK, CENPM, CENPU, CENPW, CEP152, CEP55, CFAP58, CFAP73,
CHRDL1, CHRND, CIT, CKAP2L, CNTFR, CNTNAP4, CREB3L3, CYTIP, CYYR1, DDIAS, DEPDC1, DEPDC1B, DHFR, DIAPH3, DLGAP5, DSCC1, DTL, E2F2, E2F8, ERCC6L, ESCO2, ESPL1, EXO1, FAM111B, FBLN2,
FBXO43, FGFR2, FOXM1, FOXN4, GABRD, GPR19, GSG1, GTSE1, HAVCR1, HJURP, HMGB2, HMMR, HSPB6, HTR1E, HTR6, IGFBP7, IL1R2, INHBB, IQGAP3, ITGBL1, KIF11, KIF14, KIF15, KIF18B, KIF20A,
KIF23, KIF2C, KIF4A, KIFC1, KITLG, KRTAP3-2, LAPTM5, LCN10, LGR5, LHFPL3, LTBP1, MAD2L1, MAMDC2, MCM10, MELK, MEP1A, MKI67, MMRN1, MND1, MPPED1, MSH4, MTFR2, MXD3, MYBL2, MYOCD,
NCAPG, NCAPH, NDC80, NDST3, NEIL3, NEK2, NKAIN2, NKAIN4, NOTUM, NPNT, NPY4R, NUF2, NUSAP1, NUTM2F, NXPH2, OIP5, P4HA3, PADI2, PARPBP, PBK, PCDHGC4, PDE1A, PEAR1, PIF1, PKHD1,
PLK1, PMCH, POLQ, PRC1, PRR11, PRSS35, PSTPIP1, PTCHD4, RAD51, RAD51AP1, RAD54L, RASL11B, RDM1, RGS10, RRM2, RUMY1, RUMY2, RUMY3, RUMY4, S100A16, SACK1D, SCARA3, SERTAD4, SFT2D3, SHCBP1,
SHISA3, SKA1, SKA3, SLC13A2, SLC17A1, SLC6A2, SLIT3, SMAD6, SMLR1, SPAG5, SPC24, SPC25, SPSB4, SRPX, STEAP1, TACC3, TBC1D3, TCEA3, TCF15, TCF19, TCHH, TICRR, TK1, TMEFF2, TMEM72,
TNN, TOP2A, TP73, TPBGL, TPX2, TRIP13, TROAP, TTK, TUBB6, UBE2C, UGT2B17, UGT2B4, UHRF1, VEGFD, WFDC10A, ZWINT

Gene list: GSE137136 ProInflamCytokine Hs EndoC-OE-H1
Study: GSE137136
